Gene set: NFATC4
Species: Homo sapiens
Database: Harmonizome dataset LINCS L1000 CMAP CRISPR Knockout Consensus Signatures
Description: nuclear factor of activated T-cells, cytoplasmic, calcineurin-dependent 4. This gene encodes a member of the nuclear factor of activated T cells (NFAT) protein family. The encoded protein is part of a DNA-binding transcription complex. This complex consists of at least two components: a preexisting cytosolic component that translocates to the nucleus upon T cell receptor stimulation and an inducible nuclear component. NFAT proteins are activated by the calmodulin-dependent phosphatase, calcineurin. The encoded protein plays a role in the inducible expression of cytokine genes in T cells, especially in the induction of interleukin-2 and interleukin-4. Alternative splicing results in multiple transcript variants. [provided by RefSeq, Jan 2014] (NCBI Entrez Gene Database, 4776)
Link: https://ncbi.nlm.nih.gov/gene/4776
Set type: gene perturbation
Association: gene-gene associations by differential expression of gene A following perturbation of gene B
Measurement: gene expression by L1000 assay

Increased expression (250):
HSPA1A LXN SPRR3 RPS4Y1 CXCR4 LCN2 MAL PLBD1 KRT13 AKAP12 LTF KRT19 JPT2 MGP SELL TACSTD2 DLK1 AKAP8 C7 SMS C5AR1 TSPYL5 GPRC5A LGALS13 DHRS2
SERINC5 ARID4A PI3 CXCL2 CALB1 TADA2A CPVL TGM2 RARRES1 EIF1AY CD52 SERPINB9 S100A9 IKBKE LY6D CXCL8 LSP1 S100A7 S100A12 HCLS1 TNFAIP3 PEG3 NEBL SPOCK2 RHCG
SLC7A7 CYCS ACP5 COBL SSBP2 RGS4 PKIA KRT18 DPYD VCAN LCK POLE2 FGR BMP7 THBS2 KLK6 PNMA2 DPYSL2 FPR1 GARS1 TUBB2A S100A11 ALCAM SFRP4 CNTN1
BEX1 SASH3 JPT1 SLA MEG3 DIP2C ICAM2 MTF2 TPK1 TNFSF13B GPR183 TMEM176A PLAUR UPP1 NUCKS1 IGFBP4 SMCO4 MTMR2 HOXC6 ASPA COLEC12 KDM5D FAM107A AKT3 ANXA11
PTGIS ALDH1A3 ANK2 TSPAN8 ATF3 COTL1 S100A8 FAM171A1 NUP85 RRAGD BAG3 CMAHP MAOB RGS1 FAM111A SYNE1 RFC4 FYB1 TMEM176B LSM5 COQ8A MSLN FCN1 TBL1X ALDH1A2
MCOLN1 CCR2 NR2F1 METTL9 NASP A2M RCBTB2 CHEK1 PTPRD SLC35E3 C1orf54 SELPLG MICAL2 DHFR ARHGDIB CD300A NID2 PRKCB HSPH1 ZNF331 RRM1 BRCA1 CYP4B1 RGS10 NOTCH3
COG7 STAT5A HGF RHOBTB1 TRPV2 MME TSNAX ZNF185 ATP6V1D TNFRSF1B DACT1 MUC1 TNFSF13 CD3D LY86 RBM34 APOC1 OLFM4 BMP4 ABLIM1 SLC11A1 CELF2 PITX3 NDN RAB11FIP2
IGLL1 SMURF2 APOO CEP15 TCTA BNC2 LTB COX7A1 TPPP3 CEP57 SORL1 OCRL ITGAM GINS2 PHLDA1 CHFR LST1 TNFAIP8 SYT1 ABCC5 CRYBG1 STK38 FMO2 RTCA GLOD4
ZBTB18 ARHGAP26 GMFG CD48 POU2AF1 ARPC1B ACTA2 IL1R1 CD93 ADAMTS1 DNAJB1 TNS1 GYPC MCUB FMO1 CH25H COL6A3 KCTD12 CHST15 AEBP1 OLFML1 MAGEA3 S100P CLDN7 FXYD5
PNMA8A MFNG BGN DENND2D RBM3 IL7R ACOT7 HK3 CAPN3 TRIB2 PENK HK2 AZIN1 CEACAM5 IL2RG NUP107 CRNN CYTIP MUC4 TLE4 CACYBP MLF1 KLF2 CCNA2 TARP

Decreased expression (249):
SCGB1D2 SCGB2A2 CXCL10 CA2 CAV1 CXCL9 AZGP1 AKR1C3 SCGB2A1 HSD17B2 GAPDH GJA1 MAP7 CXCL11 ARNT2 ESR1 SCARB2 UGT2B17 PON3 SLC39A6 CXCL14 TIMM22 ITPRID2 ITGA6 LUM
ISG15 RTN2 CHI3L1 HPGD IFI6 TGFB1 CD40 AMIGO2 IFI44L SLC39A14 CALML5 TGFBI ID1 CYBRD1 PCK1 RRAGA MAN2A1 CPE TENT5A HMGCS2 MMP3 PIP APOC3 UGT2B28 SPRED2
FABP1 CEBPB HAL BCHE OBSL1 ADAMDEC1 P4HB UGT2B15 APMAP CREG1 DNAJA3 ASPH CLEC2B HACD3 CNN3 REEP1 KLK5 APOB VEGFA INHBB GBP1 FST IGFBP1 SNAI2 MEP1A
TNC CLDN1 LGALS1 EPB41L4B CALD1 TOX3 KCNMA1 SI APOA1 RND3 SERPINE2 AKR1C1 COL4A2 LGR4 CST3 NVL EXT1 SYBU PYCARD CTSV XIC ELOVL4 GNAO1 PERP KRT23
SLC26A3 PRSS8 P2RY14 STAT1 CYTL1 GNA11 GRAMD1C ENPP1 FASN BTG1 PDGFA SCUBE2 TNS3 MYO1B GRB14 TNNT1 ACADVL SCRG1 GRHPR FMO5 SSR4 PCSK6 KANK1 LCE2B GRIA2
SLC30A1 DHCR7 SHC1 SULT2A1 NUSAP1 NR5A2 ACKR3 MMP1 CLGN SST PXDC1 RIN2 DAD1 MECOM ITGAV PLTP PLA2G4A AKT1 CPS1 BAD TIMP3 TSPAN12 AXL LRRC31 COL17A1
CCL8 GUSBP3 FJX1 TFPI2 FGFR2 TMEM158 COL4A5 DLX2 SLC38A4 TSPAN13 IRF7 POSTN DSC1 MTTP PTPN3 C9 ITGB5 VAV3 IL1RAP TPSAB1 CRP SDC3 GRAMD2B CAV2 IFIT1
KCNS3 PLK1 BEX3 TMEM45A PTPRZ1 MMP2 FSD1 CD320 ZG16 MAMLD1 DNAJC12 DCTN3 CMTM6 PIEZO1 UGT2A3 PDPK1 CDH13 HHEX CCNG2 FGFR1 CRIP2 TAT AKR1C4 OAS3 CLU
GRB7 OSBPL10 ARHGEF10 PDZK1 RAB38 GREM1 MBL2 COL15A1 ADSL SEPTIN10 HLA-B KRT2 SLC7A5 DCAF10 VNN1 LOXL2 CYP26B1 NCALD SDF4 LGALS4 MEIS1 AMDHD2 MAPKAPK2 IRAK1 PKP2
RGS13 C1RL EGLN3 CDCA4 AKAP8L APOBEC3B PLEK ABCC3 MYBL1 AKR1C2 PRKACB IL22RA1 CP GZMB ARG1 CPB1 NDUFB6 TMSB15A PON1 LMAN1 MAP3K7CL BCAR3 MT1M CD164
